EZH2 (DataSet_03_473)
Homo sapiens, KnockTF

Method: differential expression after knockdown or knockout of a transcription factor or cofactor; direction is not given

Most changed genes, in the source's order (500):
ITGAX FGF1 PRSS30P COBL SIDT1 ACTC1 FAM3D TPH1 CALB1 CBFA2T3 CDH19 CNGA1 CT62 DSCR9 EGR3 FAIM2 SLC7A9 NR5A1 ATP6V0A4 CERKL KCNQ5 ACSBG2 ATP2C2 PGCKA1 C8orf74
CPO CYP1B1 H3C11 HPCA HSP90AA4P RASSF10 RERG RGPD3 RGPD4 RPL13AP3 TCP10L DNAJC5G ITGA4 C3 CPVL FAM66A GPC3 HRH4 LDHAL6A LRRN2 MFAP5 NAT8 OMP PHACTR3 PRELP
RIMBP3 RNU12 RNU6ATAC SLA2 SSTR2 TTC9B AADAC TBX6 HAS2 CPNE9 EPPK1 IL17B P2RY6 SNORD7 TIPE2 NR2E3 GLTPD2 MAPK10 PDZK1IP1 SNCB ACP4 ACTL7B ADAM28 AIFM3 ATRNL1
BTBD16 C20orf144 C7orf57 CEACAM16 CHKB-CPT1B CLDN9 COL6A6 CYP17A1 CYP2W1 FAM66D FBP1 FOXH1 GLYATL2 GYPE H19 H3C1 HRC IL21R KCNC1 KCND2 KCNJ1 KIAA1755 KMO LIPH MIR4284
MIRLET7I MKRN3 NKAIN2 PCDHA4 PDE6G PDXP PKD2L2 PLEKHG4B POU5F1B PXDNL SLC9A4 SNORA66 SNORA80B ST8SIA1 TERC TRPM2 TRPM5 ZNF541 CXCL6 CLEC4M ANKRD26P1 FOXS1 H1-5 SLX1A CDS1
DTX1 KRT17 RPL31P11 AQP10 CDH26 DDC DNAH3 ENTPD2 CALHM4 FBXO15 H4C8 KCNS2 KLK14 LEFTY1 PLPPR4 IRAG2 PCYT1B RAB27B RNASE10 SMIM43 TNFSF11 HIGD1B CAMK2N2 GP5 RSPH1
ST6GAL2 THBS4 LYG1 SELP SLC22A14 MRPS9 CMKLR2 MIR34A NMU NECTIN4 SMPDL3B AKR7A2P1 BCKDHA ANKK1 ATP4A BCL2L14 BGLAP CIMIP6 C9orf153 CFAP73 CLCA2 CLDN3 CLIC5 COLEC10 CRB2
CRHR2 CYCSP52 DMRT1 DPY19L2P1 DYNLRB2 EIF3IP1 F5 CIBAR2 FLT3LG GCHFR GIPR PLAAT2 IL18RAP KLK6 KLRK1 KRTAP5-9 LYPLA2P1 MCF2 MFRP MIR27A MIR3153 MIR331 MOXD1 MTRNR2L4 MYADML2
NPC1L1 NRG2 P2RX6 PCDHA3 PCDHGC5 PCP4L1 PLBD1 PLCZ1 PLN POMC POTEKP PRR25 PRSS16 PYY RAB25 RASGEF1C RORC RTN4RL1 SCARNA6 SCN10A SCNN1G SLCO2B1 SLIT1 SNORA31 SNORA69
SNORA79 SNORD116-8 TAGAP TAS2R43 TDRD6 TMCO2 TMEFF1 TMEM198 TMEM200C TMPRSS11D TPRXL TSKS TUBA8 USH2A WDR38 CCN5 ZNF204P ZSCAN4 SPATA12 SLC26A7 RETREG1 NACA4P FLJ30679 C5orf46 MYO7B
BOLA2B CEACAM22P FSTL4 MYEOV PROX2 SEZ6 SNORA14B SPAG8 ANKRD36BP2 PLEK2 STX12 OR51E2 PIPOX RASEF STOX2 CYP26A1 GPR132 IGF2BP3 ESRP2 ABHD12B PTPN22 TLL2 TPRG1 GRHL1 PLA2G10
ANXA2P1 C6orf141 CDH6 CLEC4GP1 DLEU2L FER1L6 IGSF9 KCNQ1 MIR106B MRC1 MYL11 OSCAR REM2 SORCS2 STAR TMSB4Y USP43 MET CCNA1 PRND IGF2 UNC13A ENKUR HLA-DRB1 MRPS24
OVCH1 ICAM5 ANKRD46 ARNT2 SECTM1 SKAP1 TREH PTCHD1 TRPC3 P2RX5 IGFBP5 ABCC11 ABHD1 ASB11 CFAP119 CD28 CDRT4 CLDN18 CLDN20 COL23A1 CPNE4 CTSW DHRS9 DOK6 ERBB3
ESR1 EVI2A GDPD2 GJC3 GNA15 GRM7 HAP1 HEPHL1 H1-4 KCNH6 KCNK13 CFAP92 MMP9 NDUFV2 OMG PFKFB1 RASA4 RPL13AP6 RTL1 SGK2 SLC2A5 SLC38A4 SNORA9 SNORD12C SPAG17
SPDYE6 STARD6 TAS2R20 UPK2 WNT8B YIPF7 ZBTB32 SP8 TNC AREG STAC3 TRPC4 ARPP21 PAX9 TRIM9 VCAN MYOM2 EZH2 AANAT CFAP144 MYH2 SARDH RPPH1 L1CAM CAPS2
NUP210 FTCD PLD4 SGCD SLC12A8 DAG1 CNN1 PCDHB16 ATPAF1 GNGT2 RCAN2 DNAJC12 ADAMTS5 BIK VXN CACNB4 CCL5 DQX1 FXYD2 GPIHBP1 HCG9 H3C4 MBOAT4 PCDHA11 PLCH1
PNPLA1 SLC25A41 SPATA9 TCAM1P TCEAL2 TOMM20L TTC36 XG ZNF883 KRABD2 WNK4 PTGFR C1R TLCD4 CHPF ALDH8A1 KCNIP2 C1QTNF4 CHRNA7 FREM3 HOXD4 KYNU LYPD3 NR1I3 RAET1E
RBMXL2 SLC4A4 SNORD94 SPON2 UPB1 ZMYND10 UGCG STAC SSPN GUCY1A1 TGFBI MIR324 CPA3 ALDH5A1 ADAMTSL3 CD226 CHRNB4 DCAF8L2 GRIN2C NTNG2 SLC16A11 SLC16A8 SPATA17 STARD5 VGLL3
ENAM PLB1 SLC31A2 TAS2R14 UGT8 CASP1 GHR MTA2 GUCY1B1 CHDH DOK7 GAS7 MEG8 RHBDL2 SLC9A3 STAT4 ADAMTS18 SPDYA ACTBL2 AIRE C19orf18 OPN1SW ZNF410 CSPG5 LCP1
APRG1 FBLN7 FNDC1 LY6G6C DIO2 KCNK3 ADAM21 ABCC6 MADCAM1 RUNX2 SELENOP SHOX2 TSC22D4 ATP2A3 IL34 CARNS1 GCK TGM4 ARHGAP6 PIK3AP1 INHBA FREM1 SLC22A13 MOBP PRPH2
